Organism: Homo sapiens
Source: Enrichr library LINCS L1000 Chem Pert
Set type: genes differentially expressed after treatment with a drug or compound
Resource: https://clue.io/

Up-regulated or higher (35):
- SHC1 (SHC adaptor protein 1)
- GAPDH (glyceraldehyde-3-phosphate dehydrogenase)
- HHLA1 (HHLA1 neighbor of OC90)
- EIF1AX (eukaryotic translation initiation factor 1A X-linked)
- ANKRD12 (ankyrin repeat domain 12)
- CLN3 (CLN3 lysosomal/endosomal transmembrane protein, battenin)
- AOAH (acyloxyacyl hydrolase)
- BLCAP (BLCAP apoptosis inducing factor)
- GYS1 (glycogen synthase 1)
- PMP22 (peripheral myelin protein 22)
- S100A13 (S100 calcium binding protein A13)
- IL16 (interleukin 16)
- P2RY2 (purinergic receptor P2Y2)
- ITGAE (integrin subunit alpha E)
- CPNE6 (copine 6)
- ITGA7 (integrin subunit alpha 7)
- CD81 (CD81 molecule)
- EP300 (EP300 lysine acetyltransferase)
- NOS3 (nitric oxide synthase 3)
- CRB1 (crumbs cell polarity complex component 1)
- MAPRE3 (microtubule associated protein RP/EB family member 3)
- ELAVL1 (ELAV like RNA binding protein 1)
- NPBWR2 (neuropeptides B and W receptor 2)
- HS2ST1 (heparan sulfate 2-O-sulfotransferase 1)
- CDKN2D (cyclin dependent kinase inhibitor 2D)
- AK2 (adenylate kinase 2)
- CEBPD (CCAAT enhancer binding protein delta)
- EIF4G1 (eukaryotic translation initiation factor 4 gamma 1)
- TANC2 (tetratricopeptide repeat, ankyrin repeat and coiled-coil containing 2)
- ACO2 (aconitase 2)
- RFC5 (replication factor C subunit 5)
- EPS8 (EGFR pathway substrate 8, signaling adaptor)
- GPATCH8 (G-patch domain containing 8)
- TALDO1 (transaldolase 1)
- ADM (adrenomedullin)

Down-regulated or lower (29):
- HAUS7 (HAUS augmin like complex subunit 7)
- RFC2 (replication factor C subunit 2)
- NCK2 (NCK adaptor protein 2)
- ZSCAN18 (zinc finger and SCAN domain containing 18)
- ERN1 (endoplasmic reticulum to nucleus signaling 1)
- EPHA4 (EPH receptor A4)
- EVL (Enah/Vasp-like)
- ANKRD36BP2 (ankyrin repeat domain 36B pseudogene 2)
- MTNAP1 (mitochondrial nucleoid associated protein 1)
- SLC19A4P (solute carrier family 19 member 4, pseudogene)
- ASB1 (ankyrin repeat and SOCS box containing 1)
- CNIH1 (cornichon family member 1)
- HUWE1 (HECT, UBA and WWE domain containing E3 ubiquitin protein ligase 1)
- DTNB (dystrobrevin beta)
- KXD1 (KxDL motif containing 1)
- ITIH4 (inter-alpha-trypsin inhibitor heavy chain 4)
- NPM1 (nucleophosmin 1)
- KIF14 (kinesin family member 14)
- ZSCAN2 (zinc finger and SCAN domain containing 2)
- GTF2A1 (general transcription factor IIA subunit 1)
- DAXX (death domain associated protein)
- CFLAR (CASP8 and FADD like apoptosis regulator)
- OXCT1 (3-oxoacid CoA-transferase 1)
- EXT2 (exostosin glycosyltransferase 2)
- FBN1 (fibrillin 1)
- C3 (complement C3)
- CDKL5 (cyclin dependent kinase like 5)
- MELK (maternal embryonic leucine zipper kinase)
- EGFR (epidermal growth factor receptor)

Gene set: CPC003 PC3 24H-pyrimethamine-10.0
